Gene set: LJP009 HA1E 24H-RAF 265-1.11
Species: Homo sapiens
Database: Enrichr library LINCS L1000 Chem Pert
Set type: genes differentially expressed after treatment with a drug or compound
Resource: https://clue.io/

Up-regulated or higher (40):
ABAT, ASNS, C6orf62, CFH, COL11A1, DDIT4, E2F2, EIF4EBP1, ERLIN2, FTH1, HPGD, ID1, IGHD, IGHM, IGHMBP2, IGKC, IGKV1-5, IGKV4-1, IGL, IGLJ3, IGLV2-23, IGLV3-19, IL7R, JCHAIN, MT1F,
MTHFD2, PHGDH, PLPBP, PSAT1, PSPH, SEL1L3, SLC38A1, SLC7A11, SULF1, TARP, TFAP2A, TNS3, TRD, TRIM14, XIST

Down-regulated or lower (33):
- CD24 (CD24 molecule)
- RGS5 (regulator of G protein signaling 5)
- PARP2 (poly(ADP-ribose) polymerase 2)
- MSX1 (msh homeobox 1)
- PROM1 (prominin 1)
- PENK (proenkephalin)
- PKIG (cAMP-dependent protein kinase inhibitor gamma)
- KRT19 (keratin 19)
- MMP7 (matrix metallopeptidase 7)
- NETO2 (neuropilin and tolloid like 2)
- ALDOC (aldolase, fructose-bisphosphate C)
- GNAS (GNAS complex locus)
- BNIP3 (BCL2 interacting protein 3)
- FAM162A (family with sequence similarity 162 member A)
- AHNAK2 (AHNAK nucleoprotein 2)
- HOXB7 (homeobox B7)
- SINHCAF (SIN3-HDAC complex associated factor)
- EEF1A2 (eukaryotic translation elongation factor 1 alpha 2)
- TGM2 (transglutaminase 2)
- PODXL (podocalyxin like)
- NPY (neuropeptide Y)
- LTF (lactotransferrin)
- PFKFB3 (6-phosphofructo-2-kinase/fructose-2,6-biphosphatase 3)
- OLFM4 (olfactomedin 4)
- ODC1 (ornithine decarboxylase 1)
- ALDH1A2 (aldehyde dehydrogenase 1 family member A2)
- CX3CL1 (C-X3-C motif chemokine ligand 1)
- LGR5 (leucine rich repeat containing G protein-coupled receptor 5)
- RPS26 (ribosomal protein S26)
- NDRG1 (N-myc downstream regulated 1)
- SLC3A1 (solute carrier family 3 member 1)
- GABRP (gamma-aminobutyric acid type A receptor subunit pi)
- TACSTD2 (tumor associated calcium signal transducer 2)
